Organism: Homo sapiens
Source: Harmonizome dataset Tahoe Therapeutics Tahoe 100M Perturbation Atlas
Set type: drug perturbation
Association: gene-drug perturbation associations by differential expression of gene following drug perturbation
Measurement: gene expression by RNA-seq

Increased expression (100):
MEST GSE1 HNRNPA1 NFIB TRIO TSHZ2 PABPC1 MED13L IMMP2L PIK3R1 RPL3 ARID1B PRELID2 SAMD4A AGAP1 ZNF292 EEF1A1 YEATS2 HNRNPU HMGA1 SFPQ THSD4 COL5A2 HNRNPH1 NUP58
RPL26 RPS12 PDE4B IGF2 RPS3 GTF2I FER TNIP1 RPL35A YME1L1 CALR RPL23 HSP90AB1 SREK1 PNISR DENND5A UBR4 SET ENO1 BMPR1A SPIDR SEMA6A SMAP1 WDR43 DIP2C
PTK2 ITCH LSM14A DST CNN3 BTAF1 TMEM41B SNX9 PPP1R9A EXT1 RNF145 MAP4K4 GANAB UBE3A MYH9 RBFOX2 PTPRJ HNRNPH3 PPP2R2A FUBP1 RPL7 KIRREL1 EXOC6B UBE2E1 KDM7A
TEAD1 BCLAF1 AKAP12 PPME1 FAM168A HIPK2 RPL17-C18orf32 LPP HNRNPM ZFAND6 TXNRD1 TMEM123 ZMIZ1 DYRK1A HOXA3 SMAD3 RPL5 ANKRD11 YAP1 ASPH SMG6 PDPK1 SOX6 CPSF6 MNAT1

Decreased expression (100):
SCD, PRKG1, SOX4, B3GALT1, VIM, BCOR, TMSB4X, GAPDH, CADM2, CANX, FNIP1, PDE10A, NFIA, RPS24, NIPBL, CENPF, TBCA, ARL6IP1, HMGA2, IER3, SREBF2, GOLGA4, NSD3, ASH1L, TET1,
TRPM7, PHF3, QKI, IGF2R, AFF4, ATRX, SMCHD1, PTMA, P4HA2, ST13, DEK, ARID4B, ARB2A, KLHDC10, SMC4, VDAC1, RAB7A, LRPPRC, TAOK1, ASPM, HSPA5, KDM5B, MGP, NPR2, PCM1,
TBC1D5, BDP1, TUBB, ARFGEF2, SHISA3, TASOR2, BUB1, TIMP1, TBL1XR1, PRLR, HIP1, APBB2, TNKS2, MKLN1, FBXO11, VTI1A, IRF2BP2, TOP1, UBE2D2, MTHFD1L, CHCHD3, TAS2R14, PLS3, KPNA4, INPP4B,
FRMD6, UST, TULP4, RPLP1, PKM, PPP2CA, PTGES3, ACACA, IARS1, FOXC1, HOXC10, TAF1D, TDRD3, RPL14, CLASP2, TAX1BP1, MYOF, RPS6, NAA60, HDAC8, POM121C, GPHN, ZFHX3, NUSAP1, RFX2

Gene list: Chlorhexidine (diacetate)_AN3 CA
Chlorhexidine (diacetate) perturbation in AN3 CA cell line (Tahoe Therapeutics)
